Organism: Mus musculus
Source: Enrichr library Gene Perturbations from GEO
Set type: genes differentially expressed after knockdown, knockout, mutation or overexpression of the named gene
Resource: http://www.ncbi.nlm.nih.gov/geo/

Up-regulated or higher (272):
1200015M12Rik, 3930401B19Rik, A130040M12Rik, Ablim1, Actb, Actg1, Actn2, Actr2, Adgre5, AI661384, Akna, Arhgdib, Arl4c, Arl6ip1, Arpc1b, Arpc2, Arpc3, Arpc5, Atp1b3, Atp2b1, Atp5f1b, Atp5f1c, Atp5f1e, Atp5mc3, Atp5pb,
Atp6v0e, AW112010, Btg1, Btg2, Capns1, Ccl5, Ccnl1, Ccr6, Cd28, Cd3d, Cd3e, Cd48, Cd52, Cd7, Cd96, Cfl1, Chmp4b, Clec2d, Cnn2, Cops9, Coro1a, Coro7, Cotl1, Cox6a1, Cox7a2,
Crip1, Crlf3, Csde1, Ctsw, Cxcr3, Cxcr6, Dad1, Dazap2, Ddit4, Ddx3x, Ddx6, Dgka, Dnajc15, Dock2, Dpysl2, Dtx1, E430024C06RIK, Eef1a1, Eef2, Efhd2, Ehd3, Eif3a, Eif3e, Eif3h, Eif3k,
Emp3, Eno1b, Ero1a, Fau, Flna, Fos, Fth1, Fxyd5, Fyb1, Fyn, G3bp2, Gabarap, Gimap4, Gltp, Gm10269, Gm10335, Gm11346, Gm11847, Gm12191, Gm12481, GM19558, Gm2710, Gm4076, Gm5526, Gm5805,
Gm6402, Gpsm3, Gramd1a, Grk6, Gzma, H2ac23, H3f5, Higd2a, Hmgb1, Hmgn2-ps1, Hnrnpul1, Hspa1b, Dap, Id2, Ifi211, Ifit1bl1, Ifitm1, Ifitm2, Ifitm3, Ifng, Igfbp4, Ikzf1, Il18r1, Il7r, Iqgap1,
Iqgap2, Itgal, Itgb7, Jarid2, Klf2, Lat, Lck, Ldha, Lgals1, Lgals3, LOC100044627, LOC100048552, LOC381765, LOC665506, Lpxn, Lsp1, Ly6a, Lyz1, Macroh2a1, Man2c1, Mfap1a, Mical1, Ms4a4b, Ms4a6b, Myh9,
Myl6, Naca, Ndufa3, Ndufv3, Nfatc3, Ngp, Nkg7, Nup210, Pabpc1, Pam16, Pcbp2, Pcna, Pde3b, Pfn1, Ppp1ca, Ppp1cc, Ppp1r18, Prkacb, Prkcq, Prpf19, Prr13, Rac2, Rack1, Rasa3, Rexo2,
Rinl, Rnf125, Rnf166, Rpl10, Rpl11, Rpl12, Rpl14-ps1, Rpl17-ps10, Rpl18a, Rpl21, Rpl22l1, Rpl23, Rpl28, Rpl31-ps12, Rpl31-ps17, Rpl32, Rpl35, Rpl36, Rpl36al, Rpl36a, Rpl37a, Rpl37rt, Rpl38, Rpl4, Rpl41, Rpl6,
Rpl7, Rplp0, Rplp1, Rplp2, Rps12-ps24, Rps15, Rps15a, Rps17, Rps18-ps6, Rps21, Rps23, Rps24, Rps25, Rps27rt, Rps28, Rps29, Rps3a1, Rps4x, Rps5, Rps7, Runx2, S100a11, S100a4, S100a6, S100a8,
S100a9, S1pr4, Saraf, Selenow, Selplg, Sema4f, Sf3b1, Sh3bgrl3, Shkbp1, Slc25a5, Slc44a2, Slfn2, Snhg8, Snord104, Snrk, Snrpe, Snrpg, Sorl1, Sp1, Spn, Sptssa, Srrm2, Stk10, Stk4, Tagln2,
Tbc1d10c, Tcf7, Tgtp1, Thy1, Tkt, Tmem176a, Tmem176b, Tmem71, Tmsb10, Tmsb4x, Tomm20, Tomm6, Tox2, Lcp1, Trmt112, Ubc, Ucp2, Uqcc5, Vti1b, Was, Ybx1

Down-regulated or lower (328):
Rps27a, Tpm4, Cep19, Itgae, Chaserr, Kdm2b, Cd81, Tma7, Vmp1, Mgst2, Wsb1, Eef1b2, Gm19579, Mndal, Chchd10, Hnrnpk, Selenop, Eif3f, Hmgn5, Atp5f1a, Krtcap2, Dusp1, Dctn6, Ttc13, Gcsh,
GM20253, Ndufa5, Isg20, Gm8203, Hacd3, Sumo1, Itm2c, Mrpl39, Socs3, Dek, Tnfrsf18, Xlr4b, Laptm5, Cct3, Gimap8, Shisa5, Myb, Cetn2, Rbbp7, Cox17, Lilrb4a, Sdf4, Vamp3, Stt3a, Itgb8,
Pds5a, Park7, Nutf2, H2-Q7, Gm3150, Slfnlnc, Txn1, 9630010G10Rik, Mdh2, Ythdc1, Luc7l3, Psmb4, Rpl8, Rpl19, Khdrbs1, Fen1, Tceal9, Icos, H2az1, Nrp1, Rap1a, Fnta, Rpl27, Serinc3, Pisd-ps3,
LOC100504949, Ppm1m, Cox4i1, Nup153, Mien1, Srgn, Serp1, Psmd14, Cct5, Foxp3, Rpl3, Casp8ap2, Morf4l1-ps1, Samd9l, Jpt1, Rpl17, Rps10, Cct7, Acot10, Bcap31, Rap1b, Ran, Cct6a, Gvin1, Iigp1,
Mrpl52, Rpsa, Igtp, Bms1, Vps54, Ewsr1, Calm1, Smc4, Elovl5, Srsf7, Rtraf, Gbp3, Hnrnpa3, Hint1, Tent5a, Mbnl1, 2410006H16Rik, Odc1, Rpl9, Cd2, Rps9, Acot9, Slfn8, Tpi1, Ampd2,
Cycs, Cyb5a, Tuba1b, Sell, Ddx39a, Rpl22, Hsp90b1, Vim, Rpl14, Ndufa1, Trp53inp1, Cdipt, H2-T23, Gpx4, Ptprc, Cks2, Hpf1, Ifi27l2a, LOC630855, Pde2a, Dhx15, Nfkbia, Cndp2, Ndufb6, Ikzf2,
Impdh2, C1qbp, Gm9790, Mxd4, Tbcb, Smarcd2, Supt5, Ppib, Ctss, Rpl13a, Mdh1, Ddx5, Polr1c, Sacm1l, Mcl1, Tmem123, BC094435, Chordc1, Gm2897, Tbca, Rab5a, Rpa1, LOC100045848, Pabpn1, LOC100503721,
Cks1b, Actr3, Atp6v1d, Tlr1, Matr3, Zfp36l1, Eif1, Btf3, Gm10268, Hmgn1, Gm16409, Brk1, Ivns1abp, Uba2, Gm20559, Rps11, Gpr174, Rps2, Rnaset2b, Rps20, Rps13, Kcnn4, Ndufb5, Fbxw11, Eva1b,
Uqcrb, Ndufa13, Penk, Phgdh, Ndufa12, Tnfrsf4, Ltb, Kcnk6, Trim59, Il1rl1, Eif4g2, Vps4b, Hspa5, Rpl35a, Clptm1l, Ctnna1, Uba52, Hspd1, Icam1, Gzmb, Syngr2, Rpl39-ps1, Prpf6, Gstp1, Laptm4b,
Dynlt3, Sh3bgrl, Asxl1, Ppp4r1, Rps16-ps2, GM3601, Prdx1, Nsmf, Mapkapk3, Ctla4, Rpl5, Gbp7, Cd83, Sem1, Ndufb10, Cntd1, Ikzf4, Serbp1, 2700079J08Rik, Reps1, Fhip2b, Gm3373, Map1lc3b, Polr2b, Crlf2,
Lamtor5, Sp3, Uqcrc2, St8sia4, Igflr1, Ncf4, Ngdn, Snrpd2, Nucb2, Tnip1, Zfp52, Plp2, Pisd-ps1, Psma3, Edf1, Ccm2, Rgs1, Tmed2, Ccng1, Hnrnpdl, Psmc2, Gm13430, Arl5a, Anp32b, Noazfp,
Septin7, Morf4l2, Tnfrsf1b, Impa1, Dbp, Sec11c, Sash3, Wdr6, Lclat1, Phlpp1, S100a10, Gm10709, Atp6v1g1, Abracl, Rpl10a, Hadh, Eif3i, Oaz1, Hnrnpll, Hspa8, Rps6-ps4, Ptger4, Socs2, Hnrnpu, Klrg1,
Cd164, Ighm, Cish, Erdr1x, Arpc5l, Hnrnpa2b1, Rps8, Gm8225, Ephx1, Il2rb, Spin1, Ncmap, Rps12, Ndfip1, Pim1, Pitpnm1, Ctu2, Rps3, GM19420, Rpl13, Gm6788, H2-Q6, Cox6b1, Pebp1, Spint2,
Il2ra, Ubb-ps, Tmem109

Set: Foxp3 ABLATION mouse GSE6681 sample 91
Study: GSE6681
